Set: Effect Arg2 Overexpression Profiles GSE126134 1
Species: Mus musculus
Database: Enrichr library RNAseq Automatic GEO Signatures Mouse
Study: GSE126134
Set type: genes differentially expressed between conditions of a GEO RNA-seq study

Up-regulated or higher (250):
AA986860, Aass, Abca9, Ace, Acmsd, Acy1, Adam11, Adamts7, Adcy9, Aff4, Agfg2, Agxt, Ahcyl, Ahdc1, Aldh1b1, Amigo1, Ank3, Ankrd33b, Arg2, Arhgef37, Asl, Ass1, Tat, Atg4d, Atp6v1g2,
Atxn7l2, Atxn7l3, Axin1, Baz2a, BC089597, Bcorl1, Bex4, Brap, Brd1, Brd2, Brwd1, C3, Camk2b, Card10, Castor1, Catspere2, Cbfa2t2, Ccdc88a, Cdip1, Cdk12, Cep170b, Chrdl2, Cpsf4, Crebrf, Csrnp2,
Ctdsp2, Ctnnbip1, Cyp2b10, Ddx3x, Dennd5a, Dgka, Dlg1, Dll1, Dusp1, Dync2i1, Eda, Eea1, Eloa, Ep300, Epha5, Esrra, Erf, Etnk2, Etnppl, F7, Fam167a, Fam234b, Fancd2, Fbxo31, Fmo3,
Fnbp4, Foxo4, Foxp1, Garem1, Gla, Gls2, Glt1d1, Gm14391, Gm14403, Gm14421, Gm15280, Gm17383, Gm20431, Gm20521, Gm20878, Gm5616, Gm8506, Golgb1, Got1, Gp1ba, Gpd1l, Gpr155, Hal, Hdgfl2, Hectd4,
Hexb, Hexim1, Igf2, Ihh, Ildr2, Irf5, Itga7, Itih5, Itpr1, Kcp, Kctd15, Klhl28, Ldlrad3, Limd2, Lrch4, Lrp1, Lrtm2, Lzts3, Maf, Mafb, Man1a2, Man2a1, Map2k7, Map3k11, Mat1a,
Mbd1, Mbd5, Mepce, Micall1, Mroh6, Msh5, Mt1, Mt2, Mthfd1, Mtrnr2l7, Mybl2, Myo19, Myom1, Neu1, Nfkbil1, Nherf1, Nisch, Nnmt, Noct, Nrbp2, Nt5dc3, Oaf, Os9, Otud3, Ovgp1,
Pak4, Paqr3, Pax8, Pcbp4, Pcf11, Pck1, Pde6h, Phf14, Phf2, Phf3, Phf7, Plec, Plxna2, Plxnb1, Ppl, Ppp1r12c, Ppp3ca, Pprc1, Prdm2, Prodh2, Ptcd1, Purb, Rbbp6, Rbm33, Reck,
Reps2, Rfx3, Rnd1, RP23-234F23.1, Rsf1, Rtf1, Rxrb, S100pbp, Safb2, Samd14, Sart3, Sds, Scarb1, Sdc1, Septin11, Sertad2, Setd2, Sfxn1, Sfxn2, Shb, Slc12a6, Slc15a4, Slc25a19, Slc25a22, Slc25a48,
Slc25a51, Slc3a2, Slc5a1, Smad4, Socs7, Sorbs3, Spen, Spink1, Sptbn2, Srrm2, Sspo, St3gal2, Stat3, Strn4, Sun2, Supt5, Syne2, Tab2, Taf3, Tbc1d10b, Tcp11l2, Tjp1, Tmem123, Tmem201, Tmem253,
Tmem266, Tnrc6a, Togaram1, Topors, Trim41, Trim8, Trio, Tro, Trpm6, Tsc22d2, Vav2, Vps13c, Wwc2, Yy1, Zbtb11, Zbtb7a, Zfp281, Zfp385b, Zfp582, Zfp629, Zfp91, Zfp970, Zfyve1, Zpr1, Zyg11b

Down-regulated or lower (250):
Hspb1, Mup18, Gstm2, Ift70b, Slc13a4, Gclc, Cldn2, Slirp, Tubb4b, Atp5pf, Hprt1, Fitm2, Nceh1, Pnpla7, 2310033P09Rik, Marcksl1, Tpt1-ps3, Aldh3a2, Cs, Inhbc, Dpp7, Gphr, Cox7c-ps1, Unc93a, Slc35b1,
Gm8741, Rpl31, Fahd2a, Armcx3, Endod1, Trim25, Gm13301, Pir, Ghitm, Slc39a4, Fabp2, Ufm1, Atp5mg, Rarres1, Rpl39-ps1, Scp2, Wdr5b, Alg12, Pklr, Decr1, Rccd1, Tmem167, Dtx3l, Xaf1, Kctd2,
Nudt7, Dlec1, Depp1, Gck, Tubb5, Eogt, Taldo1, Prmt9, Mgll, Tnfrsf19, Csad, Rps23, Jrkl, Rgs16, Mdfic2, Rpl27a, Ten1, Kbtbd4, Fkbp1a, Tfpi2, Glo1, Lonp2, Me1, Mtif3, Apoa2,
P2ry6, Pnldc1, Mboat1, Rpl5, Ino80c, Plaat3, Gstm6, Ucp2, Psma2, Rsph4a, Rer1, Gm20257, Tomm7, Zfp955b, Ran, Alg5, Aard, Sf3b6, Tlcd2, Tuba4a, Abhd11, Batf2, Ebpl, Csf1, Mien1,
Adgrv1, Sirt5, Gstp1, Abracl, Paqr7, Prorsd1, Primpol, Mrm3, Aox1, Blvrb, Gadd45a, Ppcs, GM20678, Fitm1, Sem1, Naca, Psma3, Tsc22d1, Rpl35a, Mfsd6, Atp8b4, Rnf186, Rpl10a, Rraga, Frg1,
Bdh1, Ppa2, Ndufc1, Manf, Sh3bgrl2, Ebi3, Mrpl49, Ly6f, Txn1, Naip2, BC035947, Pdhb, Ly6c2, Sec13, Cycs, Clec2d, Arrdc3, Siglece, Espn, Serpina7, Pctp, Supt3, Uchl3, Mup-ps4, Rassf4,
Rpl18a, Gm13244, Cxcl9, Mthfs, Clstn3, Mug7-ps, Mettl25, Mfsd8, Cox7b, Zfp518a, GM20503, Ubd, Lpar6, Hmgb2, Adgrd1, D630039A03Rik, Mapk11, Arpp19, Upk1b, Ly96, Gm9892, Mpc1, Mrps28, Gm14295, Cidec,
Hsd17b12, Gpd2, Csrp3, Prkra, Cmas, Aacs, Hspa14, Commd6, Ptges, Zfp952, Hsd3b7, Mgst1, Meiob, Il2rg, Xkr9, Txnip, Rpl17, Bud31, Ces2c, Elovl3, Zfp128, Rpl30, Fabp1, Plin2, Tmem125,
Skp1, Srd5a3, Ociad2, Rpl36a, Pex11a, Hmgcs2, Gtf2h5, Rnf7, Glb1l, Gpx4, Mdp1, 2010003K11Rik, Gstm3, Pfkfb1, Spsb4, Igkc, Pla2g6, Hmgcl, Guk1, Snrpe, Rpl13, Olig1, Zgrf1, Gm4952, Rps15a,
Tcim, Nap1l1, Gngt1, Rps13, Prdx1, Pop5, Bet1, Kbtbd11, Uros, Gstm1, Rrp36, mt-Nd3, Psd4, Derl2, Smyd1, Hsd17b2, Pomk, Ccnf, Snai2, Hacd4, Pdia6, Mal2, Pex39, Cited2, Ptprc
